Organism: Homo sapiens
Source: Enrichr library Drug Perturbations from GEO 2014
Set type: genes differentially expressed after treatment with a drug or compound
Resource: http://www.ncbi.nlm.nih.gov/geo/

Down-regulated or lower (47):
- KRT8 (keratin 8)
- SNORD3D (small nucleolar RNA, C/D box 3D)
- SRRM2 (serine/arginine repetitive matrix 2)
- HLA-B (major histocompatibility complex, class I, B)
- TUBG1 (tubulin gamma 1)
- ARL6IP1 (ARL6 interacting reticulophagy regulator 1)
- INSIG1 (insulin induced gene 1)
- ISYNA1 (inositol-3-phosphate synthase 1)
- ACLY (ATP citrate lyase)
- GAPDH (glyceraldehyde-3-phosphate dehydrogenase)
- ACTG1 (actin gamma 1)
- WDR74 (WD repeat domain 74)
- TECR (trans-2,3-enoyl-CoA reductase)
- UIMC1 (ubiquitin interaction motif containing 1)
- POTEF (POTE ankyrin domain family member F)
- HNRNPC (heterogeneous nuclear ribonucleoprotein C)
- RPLP2 (ribosomal protein lateral stalk subunit P2)
- UBB (ubiquitin B)
- POLR2L (RNA polymerase II, I and III subunit L)
- HLA-C (major histocompatibility complex, class I, C)
- HLA-G (major histocompatibility complex, class I, G)
- RNU1-6P (RNA, U1 small nuclear 6, pseudogene)
- SNORA70B (small nucleolar RNA, H/ACA box 70B)
- CDV3 (CDV3 homolog)
- GNB1 (G protein subunit beta 1)
- HLA-A (major histocompatibility complex, class I, A)
- DYNC1I2 (dynein cytoplasmic 1 intermediate chain 2)
- TOB2 (transducer of ERBB2, 2)
- HNRNPA2B1 (heterogeneous nuclear ribonucleoprotein A2/B1)
- TSPAN3 (tetraspanin 3)
- HLA-J (major histocompatibility complex, class I, J (pseudogene))
- EEF2 (eukaryotic translation elongation factor 2)
- MLF2 (myeloid leukemia factor 2)
- PKM (pyruvate kinase M1/2)
- BSG (basigin (Ok blood group))
- MALAT1 (metastasis associated lung adenocarcinoma transcript 1)
- RNU1-1 (RNA, U1 small nuclear 1)
- ALKBH5 (alkB homolog 5, RNA demethylase)
- RPPH1 (ribonuclease P RNA component H1)
- SLC38A2 (solute carrier family 38 member 2)
- ATP6V1G2-DDX39B (ATP6V1G2-DDX39B readthrough (NMD candidate))
- RAB1B (RAB1B, member RAS oncogene family)
- H2AC19 (H2A clustered histone 19)
- TPI1 (triosephosphate isomerase 1)
- RNASEK (ribonuclease K)
- H1-4 (H1.4 linker histone, cluster member)
- FADS2 (fatty acid desaturase 2)

Set: dactinomycin homo sapiens gpl6244 gse33417 chdir
Study: GSE33417
